Organism: Homo sapiens
Source: CM4AI KOLF21J CRISPRi Gene Perturbation Atlas, Harmonizome

Up-regulated genes (238):
LRP4, ZNF554, POF1B, LMAN1L, LILRA4, CNTFR, DCDC2B, KCND3, SLC6A13, ATP6V0D2, PCDHB6, DOK7, ANKRD63, PRR35, KIF4B, GPR35, PRELID3A, SERTAD3, FAM180A, LINGO3, TEX13C, IGLL1, NELL1, ARHGAP19, CAPN1,
MAP4K3, SLC30A4, PGBD4, MAGEB2, GRAPL, WFDC11, CYSLTR1, ABCG4, C10orf105, TCAF2, GCOM1, KRT80, CNTF, SYNE4, LRTM3, IQCC, ERMN, SRSF7, ICAM2, PLCD4, PPP1R14A, LORICRIN, GSTA1, IFI27L2, MISP,
THRSP, NNMT, CBLIF, SOX30, CFAP276, TSPAN32, ATOH1, AMZ1, RASAL1, RAX, GYS2, GATA2, TXLNB, ALG10B, ZNF556, RAB1B, CHMP4C, CIMIP2A, BIRC7, GOLGA8T, HPR, EFCAB5, CSPG4, MS4A2, TBXT,
GPR149, HTR3C, CCN5, PKNOX1, MAEL, ARSI, LCN10, ADGRE1, OR1L8, TDRD9, TBC1D3B, ZC3H11D, TESPA1, ZNF559, RANBP3L, ATP8B4, UBA7, PLA2G2E, GPR171, FAM153A, TAS2R43, GRM6, LY6H, GH2, UMODL1,
BRINP3, HMX3, PUM2, MRPS23, ADGRF1, NR5A1, TMEM121, OLFM4, COPS4, AOC1, CLIC5, ALDOA, PPP1R9A, PRSS41, NPY2R, IL33, LAMP5, WEE2, MAOA, SMCO3, GAB3, CATSPERZ, EXOC3L1, FPR1, ADAMTS12,
PDE2A, OR2A2, SERPINB5, RHO, THSD1, CDCP2, HTR1B, PILRB, SNF8, CNR1, ASAH2B, KCNT1, GRM4, LTF, THOC5, GOLGA7B, RGR, FXYD3, SHCBP1, CDKN2D, SLC39A12, MILR1, NUDT18, ALX3, HAMP,
PTPN13, ABRA, SULT1A1, TEX38, SLC46A2, CALHM1, FAM229B, KHDC3L, PNLIPRP1, ACKR5, POTEF, ALKBH8, LRRC74B, TRIM15, MORN5, SRMS, SLC22A7, BTBD1, CFP, PLA2G1B, XKR3, SLC6A4, POTEI, SHPRH, GBA3,
PIWIL3, SFMBT2, DUXB, INTS6, KCNU1, DPPA5, TNFRSF19, SPINK6, LAMC2, GATA6, TGM5, RTN1, ARMCX5-GPRASP2, SIX2, ZNF467, PRB1, PCDHGB7, SLX1A, ADAM20, CARNS1, FBXO46, RPEL1, SOWAHB, H1-6, MSH4,
THOC1, EPX, LBHD2, ANKRD62, PAEP, SLC30A6, CYLC1, CXCR5, S100G, CDC42, MICAL1, EPHB3, MSRB2, STAMBPL1, NUTM2F, MYL4, RABGAP1, SPATA4, SLC6A6, TIPRL, OR4M2, EDNRA, MBLAC1, B3GALT4, SLC37A2,
ABHD16B, ARX, CEACAM20, ABCA6, ARL14EPL, NHLRC1, MMEL1, WRN, PTPN23, ARFGEF1, LECT2, PLIN4, ELAVL4

Silenced gene: HOXC10
